Gene set: Perturb_8723_KD_HNRNPC_ERP012958
Species: Homo sapiens
Database: Harmonizome dataset PerturbAtlas Signatures of Differentially Expressed Genes for Gene Perturbations
Description: KD perturbation targeting HNRNPC in HR1(nuclear) cell line (Study accession: ERP012958) (PerturbAtlas)
Set type: gene perturbation
Association: gene-gene perturbation associations by differential expression of gene A following perturbation of gene B
Measurement: gene expression by RNA-seq

Increased expression (5):
- NUP133 (nucleoporin 133)
- HP1BP3 (heterochromatin protein 1 binding protein 3)
- PPP2R2D (protein phosphatase 2 regulatory subunit Bdelta)
- AMH (anti-Mullerian hormone)
- NFYA (nuclear transcription factor Y subunit alpha)

Decreased expression (5):
- CAMKV (CaM kinase like vesicle associated)
- RIMS2 (regulating synaptic membrane exocytosis 2)
- STMN3 (stathmin 3)
- OBSL1 (obscurin like cytoskeletal adaptor 1)
- EEF1A2 (eukaryotic translation elongation factor 1 alpha 2)
